CPC004 HCC515 6H-teniposide-10.0
Homo sapiens, Enrichr library LINCS L1000 Chem Pert

Set type: genes differentially expressed after treatment with a drug or compound
Resource: https://clue.io/

Up-regulated or higher (49):
- SYK (spleen associated tyrosine kinase)
- CHD8 (chromodomain helicase DNA binding protein 8)
- C11orf71 (chromosome 11 open reading frame 71)
- INVS (inversin)
- LAP3 (leucine aminopeptidase 3)
- BCLAF1 (BCL2 associated transcription factor 1)
- CACNG5 (calcium voltage-gated channel auxiliary subunit gamma 5)
- CACNG4 (calcium voltage-gated channel auxiliary subunit gamma 4)
- EN1 (engrailed homeobox 1)
- HNRNPA3 (heterogeneous nuclear ribonucleoprotein A3)
- ZNF821 (zinc finger protein 821)
- CCDC91 (coiled-coil domain containing 91)
- ATP2B1 (ATPase plasma membrane Ca2+ transporting 1)
- NRG1 (neuregulin 1)
- ARHGAP33 (Rho GTPase activating protein 33)
- RAD50 (RAD50 double strand break repair protein)
- PRCP (prolylcarboxypeptidase)
- IL22RA1 (interleukin 22 receptor subunit alpha 1)
- MAU2 (MAU2 sister chromatid cohesion factor)
- CCDC59 (coiled-coil domain containing 59)
- BTBD2 (BTB domain containing 2)
- LIMCH1 (LIM and calponin homology domains 1)
- TRIM13 (tripartite motif containing 13)
- EDA (ectodysplasin A)
- ZNF862 (zinc finger protein 862)
- CCR9 (C-C motif chemokine receptor 9)
- ZNF287 (zinc finger protein 287)
- IL13RA1 (interleukin 13 receptor subunit alpha 1)
- TCP10L3 (t-complex 10 like 3 (pseudogene))
- ARFIP1 (ARF interacting protein 1)
- AQP1 (aquaporin 1 (Colton blood group))
- GLP2R (glucagon like peptide 2 receptor)
- FBXL12 (F-box and leucine rich repeat protein 12)
- IRF5 (interferon regulatory factor 5)
- KIFBP (kinesin family binding protein)
- AMDHD2 (amidohydrolase domain containing 2)
- IFT81 (intraflagellar transport 81)
- LGI1 (leucine rich glioma inactivated 1)
- CNOT3 (CCR4-NOT transcription complex subunit 3)
- ZNF83 (zinc finger protein 83)
- AASS (aminoadipate-semialdehyde synthase)
- C6orf62 (chromosome 6 open reading frame 62)
- CD44 (CD44 molecule (IN blood group))
- CAPN10 (calpain 10)
- ADA (adenosine deaminase)
- UTP14A (UTP14A small subunit processome component)
- IGFALS (insulin like growth factor binding protein acid labile subunit)
- ARHGAP35 (Rho GTPase activating protein 35)
- RNF34 (ring finger protein 34)

Down-regulated or lower (53):
- ALDH9A1 (aldehyde dehydrogenase 9 family member A1)
- ALDOA (aldolase, fructose-bisphosphate A)
- ANXA11 (annexin A11)
- AOAH (acyloxyacyl hydrolase)
- ARHGEF6 (Rac/Cdc42 guanine nucleotide exchange factor 6)
- ASMT (acetylserotonin O-methyltransferase)
- B3GALT1 (beta-1,3-galactosyltransferase 1)
- B4GALT7 (beta-1,4-galactosyltransferase 7)
- BMP1 (bone morphogenetic protein 1)
- CACNA1I (calcium voltage-gated channel subunit alpha1 I)
- CIZ1 (CDKN1A interacting zinc finger protein 1)
- CLEC1B (C-type lectin domain family 1 member B)
- CLEC2B (C-type lectin domain family 2 member B)
- CLTA (clathrin light chain A)
- CPNE6 (copine 6)
- CRTC3 (CREB regulated transcription coactivator 3)
- CRY2 (cryptochrome circadian regulator 2)
- DAXX (death domain associated protein)
- DENR (density regulated re-initiation and release factor)
- DKC1 (dyskerin pseudouridine synthase 1)
- EHD1 (EH domain containing 1)
- FRMPD4 (FERM and PDZ domain containing 4)
- GABRP (gamma-aminobutyric acid type A receptor subunit pi)
- GLRX (glutaredoxin)
- GRIN1 (glutamate ionotropic receptor NMDA type subunit 1)
- GSTZ1 (glutathione S-transferase zeta 1)
- HS3ST1 (heparan sulfate-glucosamine 3-sulfotransferase 1)
- ISYNA1 (inositol-3-phosphate synthase 1)
- LAG3 (lymphocyte activating 3)
- LHX1 (LIM homeobox 1)
- LRP10 (LDL receptor related protein 10)
- NALF2 (NALCN channel auxiliary factor 2)
- NRIP3 (nuclear receptor interacting protein 3)
- NUP93 (nucleoporin 93)
- OXCT1 (3-oxoacid CoA-transferase 1)
- PDE4DIP (phosphodiesterase 4D interacting protein)
- PLXNA1 (plexin A1)
- PMAIP1 (phorbol-12-myristate-13-acetate-induced protein 1)
- PPP1R13L (protein phosphatase 1 regulatory subunit 13 like)
- PPP1R14B (protein phosphatase 1 regulatory inhibitor subunit 14B)
- PXN (paxillin)
- RPL18 (ribosomal protein L18)
- SIKE1 (suppressor of IKBKE 1)
- SNHG20 (small nucleolar RNA host gene 20)
- TFAP2A (transcription factor AP-2 alpha)
- TP53 (tumor protein p53)
- TSPAN3 (tetraspanin 3)
- ZNF783 (zinc finger protein 783)
- ZNF787 (zinc finger protein 787)
- ZNF79 (zinc finger protein 79)
- ZNHIT2 (zinc finger HIT-type containing 2)
- ZNHIT3 (zinc finger HIT-type containing 3)
- ZNHIT6 (zinc finger HIT-type containing 6)
